Organism: Homo sapiens
Source: Harmonizome dataset LINCS L1000 CMAP Chemical Perturbation Consensus Signatures
Set type: small molecule perturbation
Association: gene-small molecule associations by differential expression of gene following small molecule perturbation
Measurement: gene expression by L1000 assay

Increased expression (197):
CAVIN3, ADGRG1, SPINT1, ALDH1A2, RGS12, IGF1R, RAB11FIP5, SOD3, F2RL1, FKBP11, TGFBI, PLXNC1, NOP14, PARN, DDX10, CDK17, NR2F2, ARAP3, SEPTIN10, INPP4B, IRAK1, SPON2, NECAB3, NOP53, MPIG6B,
OVOL1, IL5RA, ALDH1A3, AVPI1, DNAAF8, CLDN16, OSBPL10, C10orf95, SEMA3B, CROCC, FRZB, NFKBIE, SLC68A1, MSLN, TECPR2, KCNMB4, TSPAN14, SMAD2, FNDC8, CAPRIN2, TICAM1, TGM1, PPARG, KIFC3, CATSPERZ,
TRMT61A, TYRP1, DNPEP, MAP2, PRKCG, CASKIN2, ANXA5, AGAP1, PLEKHA5, PLK2, TRIO, LHX1, NDE1, PCDH8, RHOBTB2, AMPH, BCL2L1, PCDHB6, IVL, MAST4, ITPR3, SLC75A1, WDR43, AFF2, AKT1,
VWA8, HCFC1R1, EFNB3, BABAM2, GFRA3, LCN1, LYPD1, IL22, HEY2, CCKBR, BTN2A3P, LRRC20, GPR161, DVL1, PTK6, TYR, NAT9, CEP170B, ACBD4, POMT2, KIF13B, FRAS1, CSNK1G2, SH3GL3, MAFF,
WWTR1, PDE4D, FHL2, PDLIM2, FN1, NXPE3, SLC6A4, BRD3, HDAC4, RHOQ, CLDN6, PDGFA, DUSP7, VWA7, NMRK2, PMEL, FGF13, TACSTD2, CTBP2, CPA4, OTOF, IGF2-AS, CREB5, STX11, ACR,
PROCR, NAMPT, HSPA1A, PFAS, CORIN, GCM1, SERPINA1, SLC16A5, RDH8, PRELP, PDX1, PRSS1, BMP5, TNFRSF12A, CDX4, PIGG, PTPRG, MFAP2, MICALL1, RAP2B, FNDC11, FSCN2, TCF7L2, KLK12, TNFRSF21,
SCNN1B, HPN, SLC6A14, ACSBG2, LTBR, BEAN1, SEMA3C, PUM3, BCAT2, ZNF629, HMOX2, DDN, PIGZ, CNDP2, DECR2, PGGHG, USP32, TNFRSF14, PCDHB13, LILRB2, CDC42BPA, AGMAT, AGRN, ATP9B, CPTP,
IER3, PTPRD, CARD10, TRIOBP, IL13, SLURP1, SFN, LGALS14, ACRV1, PRR34, DPEP3, ACTL7A, DPH2, ENTPD4, CHAD, BIN1, ABCC2, POLR3G, INAVA, KCNA10, TNFSF11, TMSB10

Decreased expression (190):
DIRAS3, CLEC4M, SCUBE3, KCTD20, MTARC2, SMAD9, POLR2C, NTRK2, GRIK2, APMAP, RGS4, GBE1, MT3, PRCC, TTI2, NEU3, FOXE1, THAP1, PSMB1, PRAMEF10, CKS1B, CDCA8, AGO3, CDC27, PHKA1,
GDI2, GSDMB, GABPA, RSBN1, KIF4A, PSRC1, KIDINS220, ZFP30, ANKRD13C-DT, PSMC4, SETMAR, CWC25, ALDH9A1, RNF7, CRKL, MPC1, RBM42, ZFY, MINAR1, GABRB1, MATCAP2, NEK2, SUGP1, FOXN2, HADHB,
MAP3K5, COLEC10, MBD4, TNFSF18, RBM4B, TERF2, ETNPPL, RAF1, CCT8, SCPEP1, RNASEL, MYL6, IGSF6, PBX3, MPO, TERF2IP, BCKDHB, CPT1A, HMGN1, PTPRF, GGA2, ZNF107, PCYOX1, SUMO1, ZNF273,
ARL2BP, TOPORS, TAT, CRELD1, SEC13, LSM1, ABCB7, PLP2, ACKR5, TRIM23, AGFG2, UBE2W, PSMB3, TTK, CRB1, POLDIP3, ACYP2, EMC3, AP1G1, PSMD12, CDK1, TIMP4, TMEM45A, DOP1B, PLPPR1,
CETP, COX8A, RBL2, CGGBP1, PROX1, TMEM248, MPL, PSMB6, CYP39A1, PEF1, SDHC, DEPDC1, HCRTR2, TNFRSF10D, TAF7, GPATCH1, CEP97, ANKRD49, CIITA, OTUB1, CENPA, HNRNPC, SLC1A1, GJA1, PPP6R3,
MAP1A, BMX, GPBP1L1, REPIN1, ATP5PF, RPS6KB1, RBM25, PEX11A, COL4A3, ARHGAP22, CHI3L1, VPS45, LGALS9, USP18, CACNA2D1, ZNF195, GMNN, ITIH4, THRA, GRB2, MOGAT2, SPATA6L, MGST3, PTTG1, DEPTOR,
RAB5C, BCO1, PKD1, ZNF573, P4HA1, RGS16, SELENOT, STEAP3, RNASE2, SSBP3, DSCC1, RPS6KA6, MORC3, CSNK1D, SAMSN1, CTSG, NECAP2, TSHR, TAF7L, CXXC4, ZNF204P, MOB4, HABP2, INPP5J, DCLRE1B,
GSTM3, GYPB, SSB, PRRC1, PIK3C2G, PCBP2, COPB1, TAF12, PRPSAP1, PRRX1, SLC22A3, MSTN, SRPRB, INPP5B, SZRD1

Set: BRD-K58237252
